# CPC004 HCC515 24H-simvastatin-10.0

Organism: Homo sapiens
Source: Enrichr library LINCS L1000 Chem Pert
Set type: genes differentially expressed after treatment with a drug or compound
Resource: https://clue.io/

Up-regulated or higher (92):
NRF1, TMEM230, ATP2C1, ALDH1L1, HTR5A, DSP, HNRNPDL, TBC1D1, RGS5, ACAA2, CCHCR1, ABHD2, NPY, FAM184A, CHD3, KRT31, STK10, TAF1A, WIPF2, RAD50, FGA, DTL, NPRL3, FBXO11, RAB11B,
CBLL1, STUM, ENPP1, CHM, SPDEF, CCND2, ATP2B3, PNP, TM4SF1, GNG5, ERAP1, MAP4K5, H2BC8, ALOX5AP, TMEM97, NPM1, ASMT, FZD9, PSORS1C2, KBTBD2, ELK4, APOB, ZWINT, DNAJA2, ADCYAP1,
EPS8L1, PKP3, POLD4, PGAM1, ZWILCH, ADCY9, HLA-DRA, RPL18, EDA2R, CD40, CDC14B, DYNC1LI2, IKZF1, ZNF329, GLP2R, DPM2, C1QA, PRKD3, CAPN9, FERMT2, RFPL2, COPZ2, PLPBP, C2CD5, CFH,
EIF4G3, CGGBP1, C1QB, MARS1, CACNG5, APMAP, EI24, ABCB6, APBA1, CGA, HAUS5, CHCHD7, COX7A2, BCL6, BMP7, TRIM13, BABAM2

Down-regulated or lower (89):
- ABCC6 (ATP binding cassette subfamily C member 6)
- ACSBG1 (acyl-CoA synthetase bubblegum family member 1)
- ADAMTS7 (ADAM metallopeptidase with thrombospondin type 1 motif 7)
- ADCY2 (adenylate cyclase 2)
- ADGRB3 (adhesion G protein-coupled receptor B3)
- ADGRE3 (adhesion G protein-coupled receptor E3)
- ADGRL2 (adhesion G protein-coupled receptor L2)
- AGGF1 (angiogenic factor with G-patch and FHA domains 1)
- ALOX12 (arachidonate 12-lipoxygenase, 12S type)
- ALOX12B (arachidonate 12-lipoxygenase, 12R type)
- ALPK1 (alpha kinase 1)
- AP1M2 (adaptor related protein complex 1 subunit mu 2)
- AP3S2 (adaptor related protein complex 3 subunit sigma 2)
- APOA1 (apolipoprotein A1)
- AQP1 (aquaporin 1 (Colton blood group))
- ARAP3 (ArfGAP with RhoGAP domain, ankyrin repeat and PH domain 3)
- ARF1 (ARF GTPase 1)
- ARHGAP32 (Rho GTPase activating protein 32)
- ARL3 (ARF like GTPase 3)
- ART3 (ADP-ribosyltransferase 3 (inactive))
- ASTN1 (astrotactin 1)
- ATP6V1D (ATPase H+ transporting V1 subunit D)
- AURKA (aurora kinase A)
- B4GALT7 (beta-1,4-galactosyltransferase 7)
- BACH1 (BTB domain and CNC homolog 1)
- CALU (calumenin)
- CAV1 (caveolin 1)
- CCL5 (C-C motif chemokine ligand 5)
- CD47 (CD47 molecule)
- CDK7 (cyclin dependent kinase 7)
- CETP (cholesteryl ester transfer protein)
- CHD7 (chromodomain helicase DNA binding protein 7)
- CHST3 (carbohydrate sulfotransferase 3)
- CLDN7 (claudin 7)
- CLEC7A (C-type lectin domain containing 7A)
- CNOT4 (CCR4-NOT transcription complex subunit 4)
- COL10A1 (collagen type X alpha 1 chain)
- COL8A1 (collagen type VIII alpha 1 chain)
- CPS1 (carbamoyl-phosphate synthase 1)
- CRK (CRK proto-oncogene, adaptor protein)
- CXCL1 (C-X-C motif chemokine ligand 1)
- DAXX (death domain associated protein)
- DHRS2 (dehydrogenase/reductase 2)
- DPYD (dihydropyrimidine dehydrogenase)
- DSCC1 (DNA replication and sister chromatid cohesion 1)
- DYRK1B (dual specificity tyrosine phosphorylation regulated kinase 1B)
- EED (embryonic ectoderm development)
- EHMT1 (euchromatic histone lysine methyltransferase 1)
- EIF5A (eukaryotic translation initiation factor 5A)
- FAT1 (FAT atypical cadherin 1)
- FOLH1 (folate hydrolase 1)
- FST (follistatin)
- FUT9 (fucosyltransferase 9)
- GABRG2 (gamma-aminobutyric acid type A receptor subunit gamma2)
- GDF2 (growth differentiation factor 2)
- GIP (gastric inhibitory polypeptide)
- GNPDA1 (glucosamine-6-phosphate deaminase 1)
- GP9 (glycoprotein IX platelet)
- GPX7 (glutathione peroxidase 7)
- GRIP2 (glutamate receptor interacting protein 2)
- GUCY1A2 (guanylate cyclase 1 soluble subunit alpha 2)
- HBB (hemoglobin subunit beta)
- HHEX (hematopoietically expressed homeobox)
- HLA-DMA (major histocompatibility complex, class II, DM alpha)
- HNRNPL (heterogeneous nuclear ribonucleoprotein L)
- ICAM1 (intercellular adhesion molecule 1)
- IKBKE (inhibitor of nuclear factor kappa B kinase subunit epsilon)
- IQCH (IQ motif containing H)
- KDELR2 (KDEL endoplasmic reticulum protein retention receptor 2)
- NFIL3 (nuclear factor, interleukin 3 regulated)
- PIGB (phosphatidylinositol glycan anchor biosynthesis class B)
- PPID (peptidylprolyl isomerase D)
- PSMC6 (proteasome 26S subunit, ATPase 6)
- PUF60 (poly(U) binding splicing factor 60)
- PVR (PVR cell adhesion molecule)
- PXN (paxillin)
- RGS10 (regulator of G protein signaling 10)
- RPL39L (ribosomal protein L39 like)
- SACK1E (scaffolding CK1 anchoring protein E)
- SATB1 (SATB homeobox 1)
- SH3BP5 (SH3 domain binding protein 5)
- SLC37A4 (solute carrier family 37 member 4)
- SMAD3 (SMAD family member 3)
- SNCA (synuclein alpha)
- SNHG20 (small nucleolar RNA host gene 20)
- TRAM2 (translocation associated membrane protein 2)
- XBP1 (X-box binding protein 1)
- ZMIZ1 (zinc finger MIZ-type containing 1)
- ZNF10 (zinc finger protein 10)
